# CPC005 HA1E 6H-thioridazine hydrochloride-10.0

Organism: Homo sapiens
Source: Enrichr library LINCS L1000 Chem Pert
Set type: genes differentially expressed after treatment with a drug or compound
Resource: https://clue.io/

Up-regulated or higher (74):
COIL ZP2 NRG1 BMP3 CCNA2 RENBP ALOX5AP CEP76 ATP5MG ADAM28 ITCH ZNF84 ADK KCNK15 GAL ADAR XK CIB2 HESX1 DKFZP434A062 ECD HNRNPH2 GCLC C2CD5 DAZAP2
ACTL7A DR1 PLS1 LMO4 BCR WDR26 ERG28 ZNF839 CAPRIN1 CAP1 KDM4A FBXL6 IMPG1 TNK2 GFPT2 ADCK2 TEX10 POLR1HASP AP1S1 PTK2B TTC23 NRF1 DNAJB2 KDM4C NET1
TRIB3 HMBS ACVR1B ZNRF4 KAZALD1 ABI2 ABHD2 TJAP1 SNCA BLOC1S1 ABCC8 BTF3P11 ZRSR2 IGFBP1 MNAT1 DNAH3 TNFRSF11A TAPBPL CCDC144A IRS1 BCAT2 IL13RA1 NTRK2 ELOB

Down-regulated or lower (70):
ACOX1, ACTB, AGO2, APMAP, APOC4, ARFGAP1, ARFRP1, ARHGAP28, ARID5B, ASF1A, ASGR2, ATG12, ATP2B2, ATXN10, BCL7A, BMAL1, BRCA2, C11orf71, C6orf62, CCNF, CDC14B, CDK1, CDK13, CDKN1A, CHD8,
CHL1, CHRNA4, CMPK1, CPNE3, CRTAP, CSN1S1, CYP51A1, DMWD, DOP1A, DRAM1, DSN1, DYRK1A, EED, ENPP1, EPB41L2, GNRHR, H4C4, HADHA, HES1, HINT1, HLA-DRA, HLTF, ITCH, ITGA2B, ITPR1,
KBTBD11, KCND3, KPNA6, LHCGR, LINC00588, LRPAP1, MAP3K12, MLN, NPAS2, OPLAH, OR7A5, OR7C1, PAX8, PGGT1B, RGS2, SKIC2, SNTB2, TMEM230, YKT6, YRDC
